Sinoatrial Node Conserved Program GSE125932 1
Homo sapiens, Enrichr library RNAseq Automatic GEO Signatures Human

Study: GSE125932
Set type: genes differentially expressed between conditions of a GEO RNA-seq study

Up-regulated or higher (250):
DEPTOR, RBM20, RPL38, EIF1B, SH3BGR, FCER1G, DNAJC21, TCEA3, SLC35F2, TMEM100, NDUFS6, ALPK2, PDPN, WWC2, EIF3L, PATJ, FSD2, SEL1L3, AL109923.1, ENDOG, MTIF3, ETFDH, NACA, ADAMTS6, ENG,
HHATL, VDAC2, CYP2J2, KCNJ5, ANKRD20A5P, TET2, MCEMP1, UQCRH, ADCY5, CAP2, AFAP1L1, SMYD2, ITGB1BP2, DCAF6, AIFM1, CLGN, KCNA5, NPY6RP, LMNTD1, KCNH7, COA5, ENPP1, PLPPR1, NDUFAB1, GJA5,
COX4I1, ATP5PD, MAF, ZBTB6, SLIT3, CNOT11, PARM1, PDE1C, ADAM23, NPHS1, DUSP22, THAP1, LRRN4, TRIM63, PDE8B, DARS1, CORIN, TLR5, ARHGAP24, F2RL2, ATP6V1H, USP31, EPB42, EDA, VANGL1,
AL031664.1, PNMA8A, SYT4, PYURF, MTCP1, GTF2IRD2B, PIP5K1B, REPS2, TOMM7, PPP1R2, NDRG3, MASP1, L3MBTL4, MYZAP, SMYD1, MYBPHL, TFPI, ZNF285, ABCG1, STRIP2, SPINT2, SCN4A, SUSD4, IGBP1, DOLK,
GNPAT, GTPBP8, GIPC3, RP11-572P18.1, ANAPC16, RPL36A, ADGRF5, PKP2, AC007906.1, RPL23A, CSF1R, LMOD3, PPP1R1A, TSPAN2, MPC1, RACK1, NTM, LGALS2, C1orf105, ANK1, ADGRL2, PHF24, SORD2P, EXOC4, ARHGDIB,
RIMKLA, SLC34A2, TRPT1, HSPB3, PALMD, CACNA1C, CRY2, MLIP, GPX3, CTD-2021K4.1, PRRG1, LPAR5, PPP1R12B, DSC2, FRMD4B, BLOC1S5-TXNDC5, TCHP, WNK1, PTGES3L, KLHL30, KLHL4, ASB15, ARRDC4, NEO1, MTUS2,
SLC16A14, CH17-431G21.1, PKHD1L1, CEMIP2, HIPK3, PCOLCE2, RAB6B, CDH11, NSMAF, GTF3C4, FBXO40, LYAR, RAD51AP2, RBFOX1, GIT2, DHRS3, APOBEC2, TEX261, TNN, SELP, RGPD6, LAPTM4B, OPTN, SP110, EYA2,
EMCN, GCNT2, MRS2, RPS20, CFAP58, TXLNB, FBH1, MRPS27, C10orf71, HSDL1, VDAC3, MAPK4, ACAA2, PFKP, BMS1P7, GLRB, DCBLD1, LRRFIP2, FAM124A, PTPMT1, PGAM2, SNTA1, NHSL1, NEDD4L, RPL35A,
HS3ST2, RABGAP1L, ANXA8, ANO6, KRT18, TSG101, CPEB2, TRDN, SDK1, MAB21L2, RPF1, AFG3L2, CYP4F35P, HSPB8, PRRG3, LPGAT1, MAPK10, GPC4, EMILIN2, GABRA5, POF1B, BOLA1, LRRC2, SALL3, SNU13,
GABRB3, RPS6, RELN, KAT2B, MAFB, EIF3KP1, MTUS1, FILIP1, ROR2, RPL22, SCARA3, CDCA7L, GAREM1, EIF3F, PLP2, OSCP1, ATP2A2, TMOD1, COL23A1, PPIL4, KDM4C, ZRSR2P1, MGAT4C, ITLN1, NAV1

Down-regulated or lower (250):
AKAP19, PRRX1, FAM171B, SOX9, CALCB, SUV39H2, PELI2, POLE2, STRA6, RNF152, RLIMP2, GRIK3, SPC25, MAB21L1, CA10, ISL1, ERBB3, SEPTIN3, COL11A1, EBF3, TMEFF2, NLRC3, MOB3B, MFGE8, FAM167A,
PRUNE2, DPYSL5, TUB, PKDCC, H2AC13, KCNJ6, NOS1, SLC1A3, IGFBP5, MEOX1, KIF5A, NET1, ADAMTS18, CNN1, SLC35F1, SPDYE6, NEGR1, HSPG2, PROM1, SLC5A3, TUBA1A, AHR, HDAC4, NELL2, UCHL1,
DTX4, HOXA5, EFR3B, CCNF, CRISPLD2, CRHBP, MXRA5, TRH, EMP3, ST8SIA6, TPBG, CHRNB4, SOX10, KCNMA1, DOK6, SV2C, FMNL2, FAM78B, SYTL5, CREB5, OAS1, GRIA1, FUT8, NPY2R, MRC1,
DIPK2B, ANGPTL6, XYLT1, LRRC4B, OLFM1, KCNA6, MYH11, INA, GNG4, MAN1A1, PLS3, NLGN4X, ST8SIA2, PTPRR, NXPH1, LMO2, TBX3, LSAMP, VCAN, HOXC4, GLI2, FOXP2, LRRC55, WNT2, CDH6,
CBFA2T3, BTBD19, NEFL, ASCL1, LHX6, TRPC6, SCN7A, MEOX2, APLNR, TRIM41, TMEM25, EPHB4, ARL6IP1, TENM1, MME, SLC47A1, L1CAM, MMP2, CNTN4, GAP43, PPP1R16B, TRIL, IL33R, GPC3, ST6GALNAC1,
NCAM2, CLDN11, TUBB3, CLSTN2, C14orf132, TTK, COL8A1, TCIM, THBD, RGPD5, ARL4C, MMRN1, KALRN, TMEM132D, SLCO2A1, PRPH, EYA4, PDE3A, XKR4, OLFM2, ARHGAP28, RAB3C, PIANP, NTN4, ADGRB3,
CUX2, FBLN1, CHL1, SLC5A7, CNTFR, GFRA2, IGF2, RTN1, MTMR11, GORAB, AR, NSG2, PTPRB, SEMA3F, RYR3, CH507-42P11.8, AL034550.1, SKIL, HAMP, SSTR2, TMEM255A, SNAP25, CNRIP1, HOXB3, RND3,
DSEL, KIF3A, NEFM, DOC2B, PI15, FZD7, OLFML2A, PCDHA11, ARHGEF28, ELAVL4, SKAP2, NRXN3, AKAP12, DLK1, RP5-1052I5.2, VWF, CDH23, ATRNL1, ACTG2, PTX3, CHRNA3, KIF5C, SCG2, SHISA2, TMOD2,
KLHL5, SULT1E1, TUBB2B, SLC26A7, ZFHX4, DGKK, SCUBE3, AC008074.1, TRIM67, DCX, EMC10, SHOX2, PLXNA4, NTRK2, ENC1, SIPA1L1, MB, PREX2, MYCT1, NKAIN2, APCDD1, H1-4, RASSF9, MED12L, DPYSL3,
SHROOM4, SST, KCNJ2, STMN2, B3GALT2, TMEM150C, CSRNP3, BOC, ADCY4, HOXA3, ZNF536, FBN2, JAM2, OSR1, ZNF423, CTD-3074O7.11, SMOC2, NTS, EML5, FLRT2, CAMK4, HOXA4, PIF1, PRDM6, HS3ST1
